Organism: Homo sapiens
Source: Harmonizome dataset CMAP Signatures of Differentially Expressed Genes for Small Molecules
Set type: small molecule perturbation
Association: gene-small molecule associations by differential expression of gene following small molecule perturbation
Measurement: gene expression by microarray

Increased expression (100):
- ABCC3 (ATP binding cassette subfamily C member 3)
- ABHD3 (abhydrolase domain containing 3, phospholipase)
- ACTB (actin beta)
- AKR1C1 (aldo-keto reductase family 1 member C1)
- AKR1C2 (aldo-keto reductase family 1 member C2)
- AKR1C3 (aldo-keto reductase family 1 member C3)
- APP (amyloid beta precursor protein)
- ASNS (asparagine synthetase (glutamine-hydrolyzing))
- ATF3 (activating transcription factor 3)
- BAGE (B melanoma antigen)
- BMP7 (bone morphogenetic protein 7)
- BRF2 (BRF2 general transcription factor IIIB subunit)
- CAMK2G (calcium/calmodulin dependent protein kinase II gamma)
- CBR3 (carbonyl reductase 3)
- CEP43 (centrosomal protein 43)
- CEP85 (centrosomal protein 85)
- CHAC1 (ChaC glutathione specific gamma-glutamylcyclotransferase 1)
- CREB1 (cAMP responsive element binding protein 1)
- CREM (cAMP responsive element modulator)
- CRK (CRK proto-oncogene, adaptor protein)
- CTNS (cystinosin, lysosomal cystine transporter)
- DDIT3 (DNA damage inducible transcript 3)
- DNAJB4 (DnaJ heat shock protein family (Hsp40) member B4)
- DNAJB9 (DnaJ heat shock protein family (Hsp40) member B9)
- DNAJC8 (DnaJ heat shock protein family (Hsp40) member C8)
- DUSP5 (dual specificity phosphatase 5)
- EIF5A (eukaryotic translation initiation factor 5A)
- ENO1 (enolase 1)
- EPOR (erythropoietin receptor)
- FKBP10 (FKBP prolyl isomerase 10)
- FOSL1 (FOS like 1, AP-1 transcription factor subunit)
- FTL (ferritin light chain)
- GADD45A (growth arrest and DNA damage inducible alpha)
- GAPDH (glyceraldehyde-3-phosphate dehydrogenase)
- GART (phosphoribosylglycinamide formyltransferase, phosphoribosylglycinamide synthetase, phosphoribosylaminoimidazole synthetase)
- GCLM (glutamate-cysteine ligase modifier subunit)
- H2AX (H2A.X variant histone)
- HAUS5 (HAUS augmin like complex subunit 5)
- HERC4 (HECT and RLD domain containing E3 ubiquitin protein ligase 4)
- HMOX1 (heme oxygenase 1)
- HPCAL1 (hippocalcin like 1)
- HSP90AB1 (heat shock protein 90 alpha family class B member 1)
- HSPA13 (heat shock protein family A (Hsp70) member 13)
- HSPA1L (heat shock protein family A (Hsp70) member 1 like)
- ID1 (inhibitor of DNA binding 1)
- IFIT5 (interferon induced protein with tetratricopeptide repeats 5)
- INO80B (INO80 complex subunit B)
- IREB2 (iron responsive element binding protein 2)
- ITPR3 (inositol 1,4,5-trisphosphate receptor type 3)
- ITSN1 (intersectin 1)
- KCTD5 (potassium channel tetramerization domain containing 5)
- LRRC41 (leucine rich repeat containing 41)
- LSM14A (LSM14A mRNA processing body assembly factor)
- MACO1 (macoilin 1)
- MBOAT7 (membrane bound acylglycerophosphatidylinositol O-acyltransferase MBOAT7)
- ME1 (malic enzyme 1)
- MIR22HG (MIR22 host gene)
- MPDU1 (mannose-P-dolichol utilization defect 1)
- MPP3 (MAGUK p55 scaffold protein 3)
- MXD4 (MAX dimerization protein 4)
- N4BP2L2 (NEDD4 binding protein 2 like 2)
- NFYC (nuclear transcription factor Y subunit gamma)
- NUPR1 (nuclear protein 1, transcriptional regulator)
- OSGIN1 (oxidative stress induced growth inhibitor 1)
- PCSK6 (proprotein convertase subtilisin/kexin type 6)
- PDAP1 (PDGFA associated protein 1)
- PDLIM7 (PDZ and LIM domain 7)
- PIM1 (Pim-1 proto-oncogene, serine/threonine kinase)
- POFUT1 (protein O-fucosyltransferase 1)
- PPIF (peptidylprolyl isomerase F)
- PPM1F (protein phosphatase, Mg2+/Mn2+ dependent 1F)
- PRKDC (protein kinase, DNA-activated, catalytic subunit)
- PRP4K (pre-mRNA processing factor kinase PRP4K)
- RAB5C (RAB5C, member RAS oncogene family)
- RHOQ (ras homolog family member Q)
- RPP25 (ribonuclease P/MRP subunit p25)
- RRM1 (ribonucleotide reductase catalytic subunit M1)
- SDHC (succinate dehydrogenase complex subunit C)
- SEL1L3 (SEL1L family member 3)
- SLC1A4 (solute carrier family 1 member 4)
- SLC41A3 (solute carrier family 41 member 3)
- SLC7A11 (solute carrier family 7 member 11)
- SMARCA4 (SWI/SNF related BAF chromatin remodeling complex subunit ATPase 4)
- SPSB1 (splA/ryanodine receptor domain and SOCS box containing 1)
- STIP1 (stress induced phosphoprotein 1)
- STX5 (syntaxin 5)
- STYK1 (STY kinase 1)
- TBL1X (transducin beta like 1 X-linked)
- TES (testin LIM domain protein)
- THBD (thrombomodulin)
- TIMM44 (translocase of inner mitochondrial membrane 44)
- TMED9 (transmembrane p24 trafficking protein 9)
- TMEM161A (transmembrane protein 161A)
- TNFRSF12A (TNF receptor superfamily member 12A)
- TRIB3 (tribbles pseudokinase 3)
- TRIM16 (tripartite motif containing 16)
- TUBA3C (tubulin alpha 3c)
- TXNRD1 (thioredoxin reductase 1)
- WASHC4 (WASH complex subunit 4)
- ZNF365 (zinc finger protein 365)

Decreased expression (98):
- A2M (alpha-2-macroglobulin)
- ACKR3 (atypical chemokine receptor 3)
- AMPD2 (adenosine monophosphate deaminase 2)
- APH1A (aph-1A gamma-secretase subunit)
- ARHGEF16 (Rho guanine nucleotide exchange factor 16)
- ARID5B (AT-rich interaction domain 5B)
- ARMCX1 (armadillo repeat containing X-linked 1)
- ARPIN (actin related protein 2/3 complex inhibitor)
- ARSB (arylsulfatase B)
- B3GNT1
- BAMBI (BMP and activin membrane bound inhibitor)
- BCL11B (BCL11 transcription factor B)
- C1orf105 (chromosome 1 open reading frame 105)
- CACNA2D2 (calcium voltage-gated channel auxiliary subunit alpha2delta 2)
- CLDN9 (claudin 9)
- CLEC16A (C-type lectin domain containing 16A)
- CORO7 (coronin 7)
- DKK1 (dickkopf Wnt signaling pathway inhibitor 1)
- ELMO3 (engulfment and cell motility 3)
- EMSY (EMSY transcriptional repressor, BRCA2 interacting)
- EPHA4 (EPH receptor A4)
- FBXL15 (F-box and leucine rich repeat protein 15)
- FBXL2 (F-box and leucine rich repeat protein 2)
- FBXO46 (F-box protein 46)
- FGL1 (fibrinogen like 1)
- FZD2 (frizzled class receptor 2)
- GDAP2 (ganglioside induced differentiation associated protein 2)
- GLS2 (glutaminase 2)
- GPRASP3 (G protein-coupled receptor associated sorting protein family member 3)
- H1-3 (H1.3 linker histone, cluster member)
- H2AC16 (H2A clustered histone 16)
- H3C2 (H3 clustered histone 2)
- HDAC5 (histone deacetylase 5)
- HIRA (histone cell cycle regulator)
- HOXA4 (homeobox A4)
- HOXC10 (homeobox C10)
- HOXC13 (homeobox C13)
- HOXC8 (homeobox C8)
- HPS6 (HPS6 biogenesis of lysosomal organelles complex 2 subunit 3)
- IER3IP1 (immediate early response 3 interacting protein 1)
- INF2 (inverted formin 2)
- KCNN4 (potassium calcium-activated channel subfamily N member 4)
- KIF13B (kinesin family member 13B)
- KIFC1 (kinesin family member C1)
- LGALS4 (galectin 4)
- LIME1 (Lck interacting transmembrane adaptor 1)
- LINC00115 (long independently transcribed non-coding RNA 115)
- LMNB1 (lamin B1)
- LOC100287590
- LRFN3 (leucine rich repeat and fibronectin type III domain containing 3)
- MAFB (MAF bZIP transcription factor B)
- MBTD1 (mbt domain containing 1)
- MCOLN1 (mucolipin TRP cation channel 1)
- MMRN2 (multimerin 2)
- MOSPD3 (motile sperm domain containing 3)
- MVD (mevalonate diphosphate decarboxylase)
- NEK11 (NIMA related kinase 11)
- NR2F2 (nuclear receptor subfamily 2 group F member 2)
- NT5DC3 (5'-nucleotidase domain containing 3)
- NTHL1 (nth like DNA glycosylase 1)
- P2RY2 (purinergic receptor P2Y2)
- PADI1 (peptidyl arginine deiminase 1)
- PAGR1 (PAXIP1 associated glutamate rich protein 1)
- PAQR6 (progestin and adipoQ receptor family member 6)
- PARPBP (PARP1 binding protein)
- PELP1 (proline, glutamate and leucine rich protein 1)
- PGCKA1 (PDCD10 and GCKIII kinases associated 1)
- PLTP (phospholipid transfer protein)
- POLR3D (RNA polymerase III subunit D)
- PRR15L (proline rich 15 like)
- PTPRU (protein tyrosine phosphatase receptor type U)
- RAB26 (RAB26, member RAS oncogene family)
- RBM42 (RNA binding motif protein 42)
- RFPL3 (ret finger protein like 3)
- RGS16 (regulator of G protein signaling 16)
- RPUSD2 (RNA pseudouridine synthase domain containing 2)
- RTL10 (retrotransposon Gag like 10)
- SAA3P (serum amyloid A3, pseudogene)
- SFT2D2 (SFT2 domain containing 2)
- SLC39A7 (solute carrier family 39 member 7)
- SOBP (sine oculis binding protein homolog)
- SREBF1 (sterol regulatory element binding transcription factor 1)
- STAG3L4 (STAG3 cohesin complex component like 4 (pseudogene))
- STARD13 (StAR related lipid transfer domain containing 13)
- SULT2B1 (sulfotransferase family 2B member 1)
- TMEM121 (transmembrane protein 121)
- TNFRSF11A (TNF receptor superfamily member 11a)
- TRAF5 (TNF receptor associated factor 5)
- TRIM45 (tripartite motif containing 45)
- TUBG2 (tubulin gamma 2)
- TUT1 (terminal uridylyl transferase 1, U6 snRNA-specific)
- UBTD1 (ubiquitin domain containing 1)
- USP19 (ubiquitin specific peptidase 19)
- VSIG10 (V-set and immunoglobulin domain containing 10)
- ZNF248 (zinc finger protein 248)
- ZNF573 (zinc finger protein 573)
- ZNF768 (zinc finger protein 768)
- ZSCAN26 (zinc finger and SCAN domain containing 26)

Set: 5155877-6574
